Set: BRD-K19220233_JNK-9L_MCF10A_24_h_1.11_um
Species: Homo sapiens
Database: Harmonizome dataset LINCS L1000 CMAP Signatures of Differentially Expressed Genes for Small Molecules
Set type: small molecule perturbation
Association: gene-small molecule associations by differential expression of gene following small molecule perturbation
Measurement: gene expression by L1000 assay

Increased expression (110):
MS4A1 EPAS1 FOLR1 FTH1 ACKR3 BASP1 SEC14L1 MMD SFN MXRA5 H2BC12L TMEM45A NRCAM FCGBP JAM2 PLPP3 TERT CLU PEG10 RASGRP3 SQSTM1 FKBP1B SLPI SEL1L3 DNAJB6
1060P11.3 MAGEA6 SYT17 RAMP1 FEZ1 PRKAR2B XIST IRAG2 WSCD1 LAPTM5 MAGEA3 SLC1A3 IFI27 AHNAK2 AHNAK DSP CDK19 SPINT1 CALB1 CCL5 TSC22D3 FAM107A HMOX1 SLC2A10 CLEC3B
COLEC12 ID1 RSL1D1 TRIM16 CSTA LRRN3 CFD CD86 SERPINA3 CD74 TMOD1 NCF2 CSNK1D SLC16A3 TPPP3 SGCE LTBP1 H2BC12 AQP1 GATA3 H2BC5 DNAJB2 SLC2A1 SLC1A1 TUBB2B
TLE1 CYB5R1 RASGRP1 RGCC KRT6A SERTAD2 GPC1 P4HTM FABP4 CDKN1A ADO H2AC6 CD52 PECAM1 SPAG4 CDH3 DPT H3C10 FBLN1 AKR1C1 NR3C1 TNS1 H1-2 STC2 S100A7
SPARCL1 EZR TRIM8 FHL1 HLA-E PPL AKR1C2 IGFBP6 C3 ZC3H11A

Decreased expression (89):
- ADI1 (acireductone dioxygenase 1)
- ALDH1A3 (aldehyde dehydrogenase 1 family member A3)
- ANP32E (acidic nuclear phosphoprotein 32 family member E)
- ANXA3 (annexin A3)
- ATF5 (activating transcription factor 5)
- AURKA (aurora kinase A)
- BAZ1A (bromodomain adjacent to zinc finger domain 1A)
- CALD1 (caldesmon 1)
- CCN1 (cellular communication network factor 1)
- CCNA2 (cyclin A2)
- CCNB2 (cyclin B2)
- CCNE2 (cyclin E2)
- CDC25A (cell division cycle 25A)
- CDC6 (cell division cycle 6)
- CEACAM1 (CEA cell adhesion molecule 1)
- CENPN (centromere protein N)
- CENPU (centromere protein U)
- CEP55 (centrosomal protein 55)
- CKS2 (CDC28 protein kinase regulatory subunit 2)
- CSE1L (chromosome segregation 1 like)
- CTSH (cathepsin H)
- CXCL1 (C-X-C motif chemokine ligand 1)
- CYCS (cytochrome c, somatic)
- CYP4F3 (cytochrome P450 family 4 subfamily F member 3)
- DNAJA1 (DnaJ heat shock protein family (Hsp40) member A1)
- DNAJC9 (DnaJ heat shock protein family (Hsp40) member C9)
- DTL (denticleless E3 ubiquitin protein ligase adapter)
- EIF1AX (eukaryotic translation initiation factor 1A X-linked)
- EIF5A (eukaryotic translation initiation factor 5A)
- ETV1 (ETS variant transcription factor 1)
- EZH2 (enhancer of zeste 2 polycomb repressive complex 2 subunit)
- G3BP1 (G3BP stress granule assembly factor 1)
- GALNT3 (polypeptide N-acetylgalactosaminyltransferase 3)
- GGCT (gamma-glutamylcyclotransferase)
- GINS2 (GINS complex subunit 2)
- GTPBP8 (GTP binding protein 8)
- H4C3 (H4 clustered histone 3)
- HAT1 (histone acetyltransferase 1)
- HMGB1 (high mobility group box 1)
- HOXC6 (homeobox C6)
- HPRT1 (hypoxanthine phosphoribosyltransferase 1)
- ITM2A (integral membrane protein 2A)
- KIF14 (kinesin family member 14)
- KIF20A (kinesin family member 20A)
- LIG1 (DNA ligase 1)
- MAD2L1 (mitotic arrest deficient 2 like 1)
- MAP7 (microtubule associated protein 7)
- MAPK13 (mitogen-activated protein kinase 13)
- MMP9 (matrix metallopeptidase 9)
- MYBL2 (MYB proto-oncogene like 2)
- NBN (nibrin)
- NME4 (NME/NM23 nucleoside diphosphate kinase 4)
- OAT (ornithine aminotransferase)
- PBK (PDZ binding kinase)
- PCLAF (PCNA clamp associated factor)
- PIK3R1 (phosphoinositide-3-kinase regulatory subunit 1)
- POLE2 (DNA polymerase epsilon 2, accessory subunit)
- PPP2R2A (protein phosphatase 2 regulatory subunit Balpha)
- PRPS2 (phosphoribosyl pyrophosphate synthetase 2)
- PTHLH (parathyroid hormone like hormone)
- RAD51AP1 (RAD51 associated protein 1)
- RANBP1 (RAN binding protein 1)
- RBM25 (RNA binding motif protein 25)
- RNF130 (ring finger protein 130)
- RRM2 (ribonucleotide reductase regulatory subunit M2)
- SCML1 (Scm polycomb group protein like 1)
- SEPTIN11 (septin 11)
- SFRP1 (secreted frizzled related protein 1)
- SHCBP1 (SHC binding and spindle associated 1)
- SKP1 (S-phase kinase associated protein 1)
- SMC4 (structural maintenance of chromosomes 4)
- SNRNP25 (small nuclear ribonucleoprotein U11/U12 subunit 25)
- SPARC (secreted protein acidic and cysteine rich)
- SPC25 (SPC25 component of NDC80 kinetochore complex)
- SRSF3 (serine and arginine rich splicing factor 3)
- SRSF7 (serine and arginine rich splicing factor 7)
- STMN1 (stathmin 1)
- SUB1 (SUB1 regulator of transcription)
- TCN1 (transcobalamin 1)
- TMEM123 (transmembrane protein 123)
- TMPO (thymopoietin)
- TOR1AIP1 (torsin 1A interacting protein 1)
- TRA2A (transformer 2 alpha homolog)
- TTK (TTK protein kinase)
- UAP1 (UDP-N-acetylglucosamine pyrophosphorylase 1)
- USP1 (ubiquitin specific peptidase 1)
- VRK1 (VRK serine/threonine kinase 1)
- YWHAB (tyrosine 3-monooxygenase/tryptophan 5-monooxygenase activation protein beta)
- ZDHHC6 (zDHHC palmitoyltransferase 6)
